Gene list: Oxybutynin-230 mg/kg in Water-Rat-Heart-3d
Species: Rattus norvegicus
Database: Enrichr library DrugMatrix
Set type: genes differentially expressed in rat or human cells and tissues after a compound
Resource: https://ntp.niehs.nih.gov/drugmatrix/

Up-regulated or higher (350):
Eln, Pdk1, Khk, Inpp5a, Ppp1cb, Anapc11, Rfng, Rps6, Cops9, Tmed2, Tmod1, Uqcrh, Prkd3, Csrp1, Hadh, Hspa8, Vegfa, Gdi2, Nek7, Npm1, Clta, Inhbe, Gja1, Zfp386, Neurl2,
Atp5mc1, Psma4, Gypc, Psma1, Zfp689, Trim72, Fblim1, Cpt1b, Eif5, Cops4, Mcrip2, Tpm1, Hmga2, Pole4, Tgoln2, Gclm, Msl3, Pnrc2, Tomm20, Nit2, Mpc1, Ciao2a, Rpl10a, Laptm4b, Kars1,
Tmem65, Prickle1, Tnni3k, Ndfip1, Tmem223, Prpsap2, Ubr5, Cbr4, Fabp4, Mif, Smim7, Chpf, Rpl12, Arl8b, Rbm39, Uqcc2, Ldhb, Cabcoco1, Vps4a, Hrc, Adsl, Vwf, Snrpb, Tagln2, Ubqln4,
Sgcb, Nme2, Rps15, Lyz2, Atp6v1f, Asxl1, Apobec1, Smpd1, Acat1, Zfp36l1, Coq5, Tarbp2, Klc1, Casq2, Tmem126a, Psme4, Adora3, Cstb, Bmp1, Ltbp4, Tspan12, Ewsr1, Cox18, Cox6a2, Il11ra1,
Usp14, Selenop, Rpl21, Trim35, Efr3a, Ltap1, Vdac3, Mrps28, Ctsh, Dhrs7c, Cops6, Slc6a8, Uqcrc2, Acadvl, Cmbl, Fgl2, Cnn3, Hltf, Btbd1, Cxxc5, Prodh1, Rps3a, Tmem184c, Chkb, Spcs3,
Cox8b, Strip1, Habp4, Ttc13, Atp5mf, Bnip1, Copb2, Eef2, Mrps5, Gstp1, Cope, Ccng1, Kat2b, Pxmp4, Slc12a7, Vps51, Anxa5, Rpl10, Zfp655, Rpsa, Fbxw5, Fgf9, Ndufb8, Rpl6, Rps17,
Srsf11, Nol3, Gsta2, Spink8, Tpt1, LOC690109, Cycs, Pxmp2, Ccdc141, Drc2, Cox7b, Fitm1, Tefm, Tbc1d7, Bzw2, Ptgr1, Rps10, Faap24, Eif4g2, Kcna2, Glod5, Xpo1, Ndufs6, Psmb4, Slc4a1ap,
Gask1b, Acss2, Eif3h, Aoc3, Bag1, Mrps35, Bola3, Sdf4, Clic5, Tfam, Mgp, Rpl35a, Chordc1, Nfkb1, Ckm, Hprt1, Lamp1, Hfe, Use1, Popdc2, Cpt2, Nudt4, Rps11, Prph, Cd63,
Sln, Tceal8, Rrad, Rsl1d1, Slc4a3, Id3, Khdc4, Rps5, Pnpla2, Tubb4b, Dapk1, Nop53, G0s2, Ywhah, Anapc2, Ndufa10l1, Afg3l2, Chchd3, Kdelr1, Ccni, Sparcl1, Herpud1, Dkk3, Ldhal1, Rps19,
Gspt1, Mxd4, Cryab, LOC100910558, Dstn, Obscn, Canx, Ube2j2, Nptxr, Ssr3, Nmnat3, Cavin1, Lgals1, Rrp7a, Pde4dip, Hadhb, Aldh6a1, Hipk1, Perp, Akr1a1, Npepl1, Rbis, Ptp4a3, Abcf2, Lama4,
Mrpl32, Hikeshi, Sts, S100a4, Sctr, Nr0b2, Akt1, Dpp7, Psmd2, Clu, Mrps23, Dusp2, Ppp2ca, Rack1, Col4a5, Slpi, Sars1, Tnfsf12, Dnlz, Postn, Mfn2, Ndufv2, Nexn, Pmp22, Anapc5,
Pfdn2, Dusp11, Ctnnal1, Rps7-ps20, Timm13, Skic8, Mbd3, Ugp2, Atp5f1a, Rnasek, Atp5f1d, Nrbp2, Psma5, Tmem38a, Serpini2, Nipsnap1, Tmem212, Btf3, Rps20, Vdac2, Adprhl1, Ndufa5, Ddc, Crat, Arl6ip5,
Septin2, Napg, Nsf, Folr1, Scn7a, C10h17orf58, Capn15, Akt2, Prdx1, Cdc50a, Mybpc3, Atp5f1c, Myh9, Srsf5, Hspa5, Nnt, Pacsin2, Pld2, Bola1, Ghdc, Scoc, Hnrnpm, Ehd2, Nisch, Cdadc1,
Alas1, Ldaf1, Loxl1, Isca1, Asic3, Dnaaf9, Selenof, Pklr, C7h8orf82, Wbp2, Tnni3, Rpl32, Eif3g, Cd36, Tppp3, Katnbl1, Hmgb1, Dram2, Penk, Nlgn2, Ddx1, Mdh2, Pts, Ybx1, Lum

Down-regulated or lower (250):
Abra, Acad8, Acadl, Acads, Acsl1, Acta1, Actn2, Adam15, Adamts1, Agrn, Ankmy2, Ap1s2, Ap2m1, Apln, Apoo, Araf, Arid2, Atic, Atp5mc3, Atp5pb, Atp5po, Atp6ap2, Banf1, Bckdhb, Btbd10,
Btg2, Bzw1, C13h1orf115, C1qbp, C20h6orf136, Ca14, Calm3, Cast, Cav1, Cavin3, Ccnd2, Cd74, Cdc42, Cdkn1a, Cep85, Ciapin1, Cidea, Cisd1, Clcn1, Clpx, Coa5, Col4a1, Cox10, Cox14, Cpd,
Cr1l, Cs, Csrp3, Ctbp1, Ctsc, Cul3, Cyb5a, Cyp4f6, Dab2ip, Dcn, Ddx6, Decr1, Depp1, Dhrs11, Dlat, Dnaja2, Doc2g, Dock9, Dohh, Dsp, Dusp7, Dynll1, Echs1, Egln1, Ehd4,
Entrep1, Ephx2, Esam, Fcf1, Fech, Fhl1, Fhl2, Fth1, Gadd45a, Gars1, Gda, Glmp, Gnb1, Gorasp1, Gpc1, Gpihbp1, Grn, Guk1, H1f0, Hhatl, Hibadh, Hk1, Hmg20b, Hmgb2l1, Hmgn3,
Hopx, Hspb6, Hspb8, Hspe1, Htra3, Immt, Isg20l1, Itga7, Itpa, Ivns1abp, Kat5, Kiaa1191, Klf4, Klf9, Klhl41, Pnp, Lamtor1, Lamtor2, Ldb3, Ldha, Lmcd1, Lmod2, LOC685548, Luc7l2, Lypla2,
Macrod1, Micos10, Mlip, Mmp14, Mrfap1, Mrpl17, Mrpl28, Mrpl45, Mrps14, Mrps24, Msrb1, Mtarc2, Mtch2, Myadm, Myl3, Mypn, Napa, Ndufa3, Ndufaf8, Ndufb10, Ndufb11, Ndufb5, Ndufs7, Nfib, Oxsr1,
Pacsin3, Parl, Pcsk6, Pdk2, Pdlim3, Pecr, Pfdn1, Pgam1, Pgk1, Phlda1, Phospho1, Pitpnb, Pkig, Pkp2, Pla2g5, Plec, Podxl, Poglut3, Ppa1, Ppp1r3c, Ppp2r1b, Ppp3ca, Prdx2, Prpf6, Prps1,
Psme1, Psmg1, Ptpn11, Rab5a, Rab6a, Ramp2, Rangrf, Rbp1, Rbpms2, Rcan2, Retsat, Rgs5, Rheb, Rpl29, Rps8, RT1-Da, Rtl8a, Sec11a, Selenow, Sert1, Sh3bgr, Slc16a1, Slc25a20, Slc25a3, Slc25a4,
Slc35f5, Slc48a1, Slc7a9, Smad5, Snw1, Snx3, Sod1, Sorbs2, Sparc, Sptbn1, Srd5a3, St3gal6, Stard7, Sub1, Tacr1, Tcf4, Tcp1, Tcp11l2, Tfrc, Thada, Timm17a, Tle5, Tmem147, Tmem14c, Tmem150a,
Tmem256, Tmem80, Tnfrsf12a, Tns1, Tob2, Tpd52l1, Tprg1l, Tpsb2, Trex1, Tubb5, Txn1, Txnip, Ube2f, Ubl4a, Ucp2, Usp5, Vegfb, Vim, Vkorc1, Wsb2, Xirp1, Zeb1, Zfand6, Zfp36, Zfx
